Organism: Homo sapiens
Source: Harmonizome dataset LINCS L1000 CMAP Chemical Perturbation Consensus Signatures
Set type: small molecule perturbation
Association: gene-small molecule associations by differential expression of gene following small molecule perturbation
Measurement: gene expression by L1000 assay

Increased expression (248):
PLPP2, PTP4A2, PIGQ, METRN, GNAT1, S100A6, PPP1R37, MROH7, PDZD7, SLC25A13, FJX1, NEU2, SFN, PACSIN3, CHST2, KNOP1, AOAH, MID1, TLE2, TNFAIP2, TM4SF1, VSX1, BMP8B, CES1P1, S1PR5,
ZNF768, LIM2, RND3, GPRC5B, DUSP6, APBA3, LGALS1, KIFC3, DDX4, PRPS2, SMAD2, S1PR2, MSLN, SENP7, TECPR2, TSKS, DVL1, VCX2, WSCD1, CDH15, HMCES, LYPD1, MRPL24, SOX18, NTN3,
DACH1, BMP5, KDM4D, H2BC11, SGSH, IL5, JPH2, CRIM1, HIF1A, TRIO, CHRNE, PCBP4, NR5A1, CCNJL, IFNA6, PGGHG, MPG, HIC1, ZIC1, PRDM5, MPIG6B, GRIA4, TRAPPC8, RHOBTB2, ESRRB,
TEAD1, H3-4, OR2F1, TGFB1I1, RASIP1, TGFBRAP1, RAB9BP1, USP32, FSCN2, CENPB, GMPS, AFDN-DT, DENR, KLF3-AS1, TAX1BP3, TRAPPC3, RORB, NAA40, HCN2, KLC1, TACR1, TLE6, MVK, HNRNPD, GCM2,
CST4, DRD2, SMUG1, GSDME, VCL, GRSF1, SCRN3, GNGT1, RHBDL1, ADAMTS8, TRIOBP, NABP1, MTMR2, B3GAT3, ALDH1A3, ADORA1, DAPK3, NELFB, CAVIN3, QTRT1, GLP2R, PHLDA1, AMOTL2, NT5M, ASB9,
BPY2, RNF17, KRT4, POU3F3, FAM149B1, TMA16, PLK2, FAM131A, NUCKS1, KCNJ9, PEX26, STX6, FNDC8, PRKN, RAB35, EXTL1, GPKOW, LGALS3, CARD10, FZD10, TLE1, ZNF785, CST1, KCNB2, RIN1,
IL13, C11orf68, TTC28, PPP4R1, ULK4, ZNF358, IGF1R, FEZ1, COL18A1, SMAD3, KRT84, OMP, TRAF5, SV2C, CDH4, FSTL1, IL17B, OTOF, CHST7, MEAK7, MACROD1, LHX5, SEC14L3, TSKU, CRTAP,
FFAR2, PIWIL2, ABCB9, PTPN12, NPVF, PLEKHF1, CDC42BPB, PHC2, CSNK1G2, SCARA3, GSC2, SHH, TNFSF12, SLC12A4, NOC3L, CST2, TUBB1, FBXW4P1, GRM8, CSN2, TFE3, ARAP3, C3orf18, DTNB, THNSL1,
LGSN, NHERF2, IBTK, PLSCR2, ATG3, PTH, ECT2, PDGFA, XCR1, TRIM3, PARK7, MTIF2, QPCTL, PTP4A3, GAS2L1, NES, CCDC82, LIFR, KRT7, CUTA, GNG11, LIMCH1, CNDP2, ZIC4, TNFRSF10C,
ZMYM1, PSEN2, VWA1, HTR7, SEMA4C, TMC7, CD7, ZNF81, MAP1B, CD151, ENO1, MAP4K3, CAPN2, HYI, SLC52A1, MCMBP, HNRNPR, NLGN1, SCNN1D, FBXW10B, NEUROG1, SMR3B, NXN

Decreased expression (194):
TYW1, MRPL18, MAP1A, AHSA1, NKRF, NTSR1, CDKN1A, TOX4, TMEM50B, NIPAL2, CRELD1, ZNF16, F5, GID8, GNAO1, CTLA4, SOD1, SLC29A3, VAPB, GYS1, DHRS9, ZNF215, SCUBE3, SEC13, PSMC4,
USP16, NDUFC1, ZNF384, TBC1D2B, CD27, ZNF107, CFAP20, DCXR, TCP1, CAMK2A, DNAJA1, PHEX, MKI67, RPS11, MYBPC3, SS18L2, ATP5PF, RPS19, CSNK2A2, TAF12, SCNM1, HSPH1, RETREG1, RPS10, IRF8,
STX7, RPL27A, GRB2, GFUS, CCT3, CARD8, ATAD2, PDIA4, GNAI2, LRRC59, EIF4A3, FKBP4, EAF2, RPS4X, ZNF331, ANKRD46, NCOA3, FMO5, GLUL, RADX, AKAP9, SERPINA3, BLNK, IRAG2, SLC35D1,
GPSM3, SV2A, ITM2C, ARK2N, SLC39A14, GOLGA5, CDK2AP2, RNF115, MPC1, STAG3, STIMATE, PER1, PSMA7, HOXC11, RPL14, PDE4DIP, DSCC1, MYB, DEF8, SMU1, ALDH5A1, NEDD8, RPS16, IGBP1, RPL18,
STARD5, CA2, POLR2J, PLCG2, INSL5, GFI1, ATF6, SEL1L, KCNE4, NDC1, LOX, PNP, PRTN3, ZNF335, HSPA13, RPL41, SELENOP, PCNT, BAZ1B, ADH1B, AHCY, ATG12, POLR2F, CCNT1, CEPT1,
SDHB, KCNN1, MOGAT2, HSPA4, ACOT7, DNAJB9, MYBL2, MBD4, ETHE1, RIDA, ARMCX1, OR7A5, PRCC, HSPE1, RNF103, RPS20, AKR1A1, DYRK4, RPS8, RAF1, MAN1A1, EMC3, HSD17B4, DCTN3, ZNF432,
PRDX1, CYP4F12, GPBP1L1, PTPN7, SAMD9, TIAL1, EIF1B, ORC1, FCHSD2, HYOU1, CD164, GPR75, SIRT7, CWC25, COPA, RPL17, UTP6, TRANK1, AQP1, PPP1R3C, SAA4, RPL37A, SIDT1, HSPB1, DPF1,
TOP1, PRDX6, DENND1C, TNS1, ZNF273, CREG1, SRP14, ATP6V1H, RPL7A, ZNF286A, HLA-DOB, UBE2B, HGD, COPE, MAT1A, CD74, USO1, MXD3, RPL32

Gene list: BRD-K71141540
